Organism: Homo sapiens
Source: DSigDB
Evidence: expression signature from Connectivity Map microarrays

Down in HL60 cells (1):
COG5

Up in HL60 cells (3):
PTGER3, EEA1, TMT1A

Down in MCF7 cells (1):
- ATXN7L3B (ataxin 7 like 3B)

Down in PC3 cells (2):
- PPP3R1 (protein phosphatase 3 regulatory subunit B, alpha)
- RCC1 (regulator of chromosome condensation 1)

Compound: sulfametoxydiazine
